# Propranolol Exhibits Hemangiomas Independent GSE138403 1

Organism: Mus musculus
Source: Enrichr library RNAseq Automatic GEO Signatures Mouse
Set type: genes differentially expressed between conditions of a GEO RNA-seq study

Up-regulated or higher (250):
1110038F14Rik, 1700123O20Rik, 9130401M01Rik, A730015C16Rik, A730049H05Rik, Accsl, Acy1, Adgrb3, AIM1, Ankdd1b, Antxr2, Apol7a, Apol9b, Aqp8, Arhgef33, Asb3, Asic1, Atox1, Atp5if1, Atp6v0e, BC049715, Bcas2, Bcl2a1a, Bco2, Bpnt1,
Bst2, Bud31, C1galt1c1, C730034F03Rik, Ca15, Calm2, Card6, Ccdc61, Ccnj, Ccr7, Cd200r3, Cd82, Cdon, Cela1, Cept1, Ces1a, Ces2c, CH25-588N10.2, Clp1, Cpsf4l, Crem, Ctnnbl1, Cyp4f16, D130007C19Rik, Dbr1,
Dctn3, Ddt, Ddx10, Ddx52, Diras2, Dlx4, Dmbt1, Dnajb11, Dnajc24, Dntt, Dpep2, Dpep3, Dpm2, Dpys, Dpysl5, Dtwd1, Dync2li1, Dynlt1c, E2f2, Elovl5, Elp6, Eno4, Enpp2, Etfbkmt, Extl2,
Faim2, Fam237b, Fam32a, Fbxl6, Fbxo25, Fgfbp3, Galnt11, Gchfr, Gemin4, Gfi1, Gm12258, Gm13223, Gm13456, Gm14308, Gm14412, Gm14419, Gm14443, Gm14444, Gm18716, Gm26587, Gm26920, Gm28036, Gm3375, Gm4202, Gm43064,
GM43796, Gm44245, Gm7451, Gnpda1, Gpr18, Gramd1b, Gstt4, Gzmc, H2aj, Hacd3, Hunk, Idh1, Ift43, Il12rb1, Il34, Insl6, Itpa, Kansl1l, Kazn, Kcnj5, Krt8, Lgals7, Lpar4, Lrif1, Lrp11,
Lrrn3, Lsm8, Ly6a, Ly6e, Magt1, Med1, Mesd, Mfsd1, Mlph, Mmp27, Mmp8, Mrpl22, Mrpl28, Msh2, Muc1, Myo1a, Nat8f4, Ncbp2, Nhlrc4, Nudt21, Nup43, Ocstamp, Onecut2, Ormdl1, Pagr1b,
Parp10, Pcnx2, Pcyox1l, Pdcd6, Pde10a, Pdxk-ps, Pfdn6, Pgap3, Phf5a, Plrg1, Poglut1, Polr2h, Pou2af1, Ppil3, Ppp1r21, Pqbp1, Prrg2, Prss16, Psma5, Psme2, Psmg1, Psmg3, Ptprt, Ptrh2, Rabif,
Rbak, Rbis, Rgma, Rnf122, Rnpc3, RP23-74O12.7, Rpa3, Rpf1, Rpl30-ps9, Rpusd4, Sack1a, Sds, Sec23b, Slamf8, Slc12a1, Slc16a5, Slc1a2, Slc25a14, Slc27a6, Slc35b3, Slc35e3, Slc38a2, Slc39a10, Slc5a5, Slc61a1,
Smug1, Snrpc, Snrpd2, Snx14, Spint1, Sprr2a1, Srd5a1, Ssbp1, Stat4, Stk16, Syt11, Taf6l, Tapbp, Tdrd5, Tgfbr1, Tmem101, Tmem128, Tmem156, Tmem167, Tmem176b, Tmem184c, Tmem209, Tmx3, Tnfsf13, Tns4,
Tprg1, Tpst1, Trmt112, Trp53inp1, Ubald2, Urm1, Utp23, Vma12, Yipf2, Zdhhc13, Zdhhc17, Zdhhc24, Zfp1006, Zfp560, Zfp760, Zfp825, Zfp866, Zfp944, Zfp945, Zfp952, Zfp953, Zfp959, Zfp981, Zfp983, Zranb2

Down-regulated or lower (250):
Ptpn21, Pdgfb, Eef1akmt3, Otud1, Stk25, Uaca, Mtmr10, Ncoa3, Pcdhga7, Lonrf1, Flt4, Zscan26, Vmn1r58, Fam110b, Fgb, D930020B18Rik, Zfp395, Cpeb2, Spry2, Dpf1, Smtn, Dnajb4, Foxb2, Zfp629, Cetn4,
Rnf31, Gm10604, Pxn, Pelo, Zfhx3, Abhd18, B430305J03Rik, Fam43a, Trim12a, Lats2, Bmp2k, Xrcc3, Nr4a1, Ccdc6, Dzank1, Veph1, B4galt1, Cry1, Proser2, Nampt, Exoc6b, Gm17084, Klc1, Ltbp3, Neurl4,
Kng1, Hk2, Gm17022, Cxxc5, Hmgcs2, Slc9b2, Dbp, Tram2, Slc15a4, Ambp, Mtmr3, Ccny, Bhlhe40, Luc7l2, Hspa1a, Map4k5, Gm16409, Ric1, Kcne3, Rnf217, Ptp4a1, Lyz2, Bhmt, Col13a1, Rapgef2,
Apol7e, Alb, Nrarp, Wasf3, Akap12, Gm5138, Crim1, Rpl36a-ps2, Idi1-ps1, Lrrc8e, Edn1, Rubcn, Fosb, Ngfr, Marchf3, Sgk1, Myo15a, Togaram1, Plg, Tbc1d2, Serpina1c, Lims1, Lgr4, Itih3, Gm8292,
Spaca9, BC053393, Tbc1d2b, Cntn3, Ccn1, Col26a1, Plk2, Sh3rf3, Gm10163, Apoh, Ubb-ps, Fos, Per1, Lcor, Mical3, Nrgn, Cdc42bpb, Kifc3, Iqsec1, Fga, Ryr3, Hpx, Gnat2, Ahnak, Tmem82,
Grik5, Serpinf2, Aldob, Arrdc3, Egr1, Fgd6, Igf2, Lingo1, Grik4, Rere, Egln1, Ftcd, F2, Fermt2, Ppp1r3b, Ccn2, Ptges3-ps, Gm4707, Per2, Odc1, Tnip2, Gm12461, Mef2d, Cipc, Tspan33,
Tmem263, Fgfr4, Rab11fip5, Gm15653, Gm8399, Ghrl, Cdk2ap1rt, Id3, Fgg, Noct, Kctd9, Golga3, Sdk2, Nlrp10, Tead4, Ttr, Usp53, Mllt6, Gm5805, Itpkb, Gm12912, Igfbp2, Ntrk3, Rpl7-ps9, Zkscan2,
Gm7008, Actg-ps1, Gc, Arhgap29, Ubr2, Gpr17, Cux1, Tas1r3, Mat1a, Vsig2, C87414, Gm2574, Gprasp2, Cntd1, Dpp6, Itpk1, Palm3, Gabre, Tc2n, Serpina1b, RP23-145I16.3, Gm8318, Ces1c, Yy1, Gm21985,
Mcl1, Gm15159, Zfp354a, Gm15515, Muc6, Mark2, Tatdn2, Serpina1d, Ahdc1, Alkbh5, Zxdc, Sncaip, Ccr10, Osr1, Gm9881, Tcf4, Gm12390, Bhlhe41, Cps1, RP23-419K14.11, Apoa2, Mafk, Rph3a, Zfp385c, Ier2,
Per3, Paqr6, Rapgef5, Enah, Rhobtb1, Prrc1, Dusp1, Palld, Frat2, Serpina1a, Gm10382, Hs3st4, Adamts1, Tef, Apoa1, Hapstr1, Rgs9, Gm28035, RP23-221P20.2, Gm37116, Ahsg, Sptbn5, Gpi1, Btbd3, Phldb1

Study: GSE138403
